MYH14
Homo sapiens, CM4AI KOLF21J CRISPRi Gene Perturbation Atlas, Harmonizome

Up-regulated genes (245):
AANAT, ACE2, ACSL3, ADAP1, ADGRG7, ADH1A, ADRB1, ADRM1, AGTR1, ANXA8, APOD, ARHGAP20, ARHGDIG, ARMCX5-GPRASP2, ATOH7, ATOH8, BEST3, BTBD16, BTN1A1, C15orf61, C15orf62, C16orf54, C1QTNF9B, C20orf144, C2CD4D,
CALY, CARD18, CATSPERZ, CBY2, CCDC180, CCDC27, CD34, CD3D, CEBPE, CEP85, CFAP68, CHAD, CHD9NB, CHRDL2, CIART, CLEC2A, CNBP, COL11A2, COX5B, COXFA4L2, CREG2, CRTC1, CTF1, CTSF, CTXN2,
CX3CR1, CXCL12, CXCL16, CXCR4, CYP2C9, DBH, DBX2, DCST1, DENND11, DHODH, DLD, DOK2, DOK7, DSG3, DUSP13B, DUSP29, EBP, EDA, EDAR, EDN1, EDN2, ENDOU, EP300, EPHB3, EPHX4,
ETV3L, EXOC1L, EXTL1, FAM114A2, FAM153A, FAM186A, FCN3, FETUB, FGF8, FGL1, FLT3, FMNL2, FNDC9, FOXL1, FOXN4, FRMPD1, FUT3, GALNT5, GGT6, GGTA1, GJA3, GJB2, GLOD5, GLRA3, GLYATL1B,
GNG8, GOLGA8J, GPR37L1, GPRASP3, GRAP2, GREM1, GRIN2C, GSKIP, HBA1, HGFAC, HMBS, HRAS, HSD17B13, HTD2, IDO2, IL36R, ITGB3, ITIH6, ITPKA, IZUMO1R, IZUMO3, KCNH5, KCNK2, KCNN4, KDM4D,
KHDC1L, KLF2, KRABD2, LAMB4, LBHD1, LOC122455340, LOC122539214, LRRC38, LRRC72, LTB, LY6G6D, LY6H, LY6S, MAP3K19, MAP3K7CL, MBOAT4, METTL6, MMP12, MORN4, MRPL10, MSLN, MTMR11, MYL4, NCS1, NEUROD1,
NHLRC1, NHLRC4, NLRP14, NRN1, NUDT4B, OPTN, OR11A1, OR3A1, OR52E5, ORC3, ORM1, ORM2, OSR1, OTOF, OXER1, PBOV1, PCDH8, PCDHAC2, PCDHGA3, PCK1, PDE1B, PDE6B, PELI3, PGR, PHLDB1,
PHYHD1, PKD1L1, PLA2G5, PLPP4, PNMA6F, POTEJ, PRSS22, PSG3, PTCHD1, RAMP3, RAPSN, RBP4, RDH12, RFPL1, RFPL3, RGPD4, RNF222, RNF224, RSPH10B2, RSPH4A, S100G, SCNN1G, SDR42E2, SEC61B, SGIP1,
SHROOM4, SLC28A2, SLC35G6, SLC39A5, SLC6A7, SLC7A13, SLC9A3, SLC9C2, SMIM10L2B, SMIM31, SMIM41, SMN2, SPAM1, SSTR1, STRC, SYNPO, TAL1, TAS2R19, TAS2R31, TAS2R43, TBC1D28, TBXA2R, TDRD10, TDRD6, TEX12,
TEX30, TFEC, THRB, TLE6, TLR7, TM4SF19, TSPAN19, TTLL2, UPK1B, UROC1, VAC14, WNT16, ZBTB39, ZEB2, ZIC4, ZNF462, ZNF569, ZNF594, ZNF706, ZNF808
